Organism: Homo sapiens
Source: Enrichr library Drug Perturbations from GEO
Set type: genes differentially expressed after treatment with a drug or compound
Resource: http://www.ncbi.nlm.nih.gov/geo/

Up-regulated or higher (379):
CNBP, CHMP1B, CXCL2, CDKN1B, SECTM1, RAN, HLA-G, TSC22D1, SF3B5, MYL6, IVL, MXRA7, PSMB1, XPO1, RTN4, LRRC59, U2AF1, CYP4B1, IFI27, TUBA1A, KRCC1, ODC1, NDUFS6, DYNLT1, SEC61G,
ATF4, TPM1, DUSP1, CAPNS1, SLIRP, METTL9, TCN1, NQO1, SLC7A5, CYCS, CLCA4, CYP1A1, RAB25, KCMF1, KLF10, SLC7A11, NFE2L2, RAB9A, EIF1, SEPHS2, PGD, OAZ1, S100A11, IL1RN, TRIM8,
SPRR1B, DNAJA1, PERP, PPP1R15A, SELENOF, ADAM9, IGFBP2, PXDC1, RIT1, SETD3, RLIM, RAP1B, FN1, HSD17B2, HIF1A, IRF1, MAT2B, TAGLN2, NHP2, CYP26A1, NFKBIA, PTGS2, AKAP12, RPS14P3, IGFBP6,
LIMA1, SERINC1, MSMO1, RPS26, KRT14, UBE2E3, SPRR1A, H2AZ1, ERH, LRRC42, CNIH1, KLK11, SNRPF, HSP90AA1, MAT2A, TMA7, ZFAND5, ATP6V1F, CD81, UGT1A4, SPINT2, HSPA1B, TMEM258, MTMR6, IER3,
CDK2AP1, CD63, TSC22D3, KLF4, CCL20, AREG, ATP6AP1, HSP90AB1, EREG, FABP5, DBI, PLAC8, PPP1CA, RAB38, SLC25A24, CTNNB1, NEDD8, RHOA, LTF, NUCLEOLIN, IL6, EHF, TUBB3, ETS2, RBM7,
RPL23, REXO2, PDLIM1, ELOB, RPL35, ARF1, ZNF207, IDI1, TALDO1, FXYD3, ATP6V0B, CYP1B1, GNB2, FAM32A, MLLT11, NDUFB2, SPRR3, PSMA4, ATF3, PPBP, CHCHD2, ALDH3A1, LAMTOR5, DDX5, AOPEP,
PRNP, SRP14, GET1, IRX5, NDUFB6, BLVRB, GADD45A, COX8A, CXCL3, IL1B, SERPINB2, HLA-B, IL1A, UFC1, ARL6IP1, LY6E, MYC, TXNL1, UBD, RPS21, NDUFC1, PSMB4, DEGS1, KRT7, RARS1,
UGDH, KRT5, MPC2, RNF11, HIGD2A, NHERF1, TMEM14B, MAP3K8, KRT6B, TECR, PSAP, SLC34A2, TRMT5, HNRNPA2B1, C11orf58, GRAMD2B, RPL5, NFIL3, NDUFA8, EIF4A3, HLA-DRA, ATP5F1E, JAG1, SDC1, PTGES3,
MYLIP, HLA-F, DDB1, KRT17, ATP5MF, TXNRD1, TMBIM6, KCTD9, ELF3, ALAS1, CLSTN1, CISD1, SAT1, NAE1, CBX3, SYPL1, GCLM, SRP9, MMP7, LAMA3, PMAIP1, TGIF1, TMED2, ARTN, UGCG,
ATP5ME, CDKN1A, TMEM9B, MAFF, CEBPD, P4HB, CFAP20, TSPYL1, PGAM1, CXCL6, RPS8, THBD, ANXA1, TUBB4B, KRT13, CD59, DNAJB1, GABARAP, COX5A, RPS9, RPL36AL, RPS4Y1, MIF, LPAR6, RBX1,
CASP3, SNX3, TXN, COX6C, DNMBP, RPL27, HMGB2, MRPL33, CCNG2, NDUFA1, TM9SF2, DAD1, HSPA1A, TFPI2, COX7A2, DSP, GTF2IP1, NAMPT, GNG12, ZFP36, SLC20A1, POLR1D, CES1, TGFBI, PRKAR1A,
SLC25A6, UQCRC2, CMPK1, RHOC, IER2, KLF5, DPM1, SFPQ, PI3, PTP4A1, RDH11, RIPK4, CTSD, MORF4L1, ACTR3, AP2M1, RAB5IF, MIR22HG, CCNL1, UGT1A10, PNRC1, GOLPH3, POLR2L, MYL12B, UBL5,
NDUFB4, PNRC2, CAP1, TOMM7, NUPR1, CYTH1, GCNT3, GCLC, TNIP1, ITGB6, HMGN3, SDCBP, YPEL5, ATP5MG, FTL, ATP5MC3, S100A7, RPL26, ATP6V1G1, GDF15, TDP2, TTC9, ARPC3, VAPA, F3,
ZNF217, FUCA1, DYNLL1, IFRD1, MTCH1, TVP23B, HMOX1, CST3, COX4I1, SERPINB7, VCAN, MYL12A, CEBPB, SOD1, NDUFA13, LIF, MEF2A, HSPD1, RPS27A, TIPARP, MZT2A, CXCL8, HLA-DRB5, ATP12A, FOXC1,
CDC50A, DSTN, SERTAD2, MRPL15, SERPINB1, ETHE1, AQP5, DDR1, MARCKSL1, CIB1, GMNN, PABPC3, NACA, THOC7, KLHL21, SLC19A2, DLD, RPS4X, PLAU, PSMB7, UBE2E1, JUNB, TMBIM1, ALDH1A3, SEC61B,
PSMC1, DNAJC15, SINHCAF, LGALS7B

Down-regulated or lower (221):
ACKR3, ACTB, ACTG1, ADM, AGR2, AKR1B10, AKR1C1, AKR1C2, ALCAM, ALDOA, AMOTL2, ANP32B, ANXA2, ARHGAP29, ATP5F1A, AUTS2, AVPI1, B2M, BCL6, BEX3, BNIP3, BPIFA1, BTG1, C3, CALM2,
CAV1, CCN1, CCNI, CFHR1, CFL1, CITED2, CLDN1, CLEC2B, COX6A1, COX7C, CP, CRELD2, CSTA, CSTB, CTSH, CXADR, CYB5A, CYFIP1, CYP2B6, DDX60, DEK, DHRS9, DKK1, DUSP10, ECHS1,
EDN2, EEF1A1, EEF1A1P9, EEF1G, EFNA1, EGLN3, ENC1, ENO1, EPAS1, EPHA2, EPHX1, EZR, FAM13A, FAM162A, FAM3C, FNDC3B, GABRP, GAPDH, GLRX, GNAS, GNE, GOLPH3L, GPX3, GSN, H3-3B,
HEY1, HILPDA, HMGB1, HNRNPA1P10, HSPA5, HSPB1, HUWE1, ID1, ID3, IFI16, IFITM1, IFITM3, IGFBP3, INAVA, KCNJ2, KRT18, KRT19, KYNU, LAPTM4A, LBH, LCN2, LDHA, LDHB, LITAF, LOC100505584,
LOX, LTA4H, MAFB, MFSD1, MRPL3, MSMB, MT1E, MT1HL1, MT1X, MT2A, MUC1, MXI1, NEK7, NPM1, OASL, PABPC1, PDGFC, PDIA3, PFKFB3, PIK3IP1, PKM, PLAAT4, PLK2, PLS3, PPIA,
PPIB, PPP1R3C, PSCA, PSME2, PTTG1IP, RAC1, RACK1, RAI14, RARRES1, RBBP8, RCAN1, RPL11, RPL12, RPL13A, RPL17, RPL19, RPL21, RPL23A, RPL27A, RPL29, RPL3, RPL30, RPL32, RPL34, RPL37,
RPL37A, RPL39, RPL4, RPL41, RPL7A, RPL8, RPLP1, RPS11, RPS12, RPS13, RPS14, RPS15, RPS15A, RPS16, RPS17, RPS18, RPS19, RPS2, RPS20, RPS23, RPS28, RPS29, RPS3A, RPS6, RPS7,
RPSA, S100A2, S100A9, S100P, SCGB1A1, SCPEP1, SELENOP, SERPINB3, SFN, SGK1, SH3BP4, SHLD2, SLC25A3, SLC2A1, SLC38A1, SLC38A2, SLC6A14, SLPI, SRSF3, STC1, SULT1A1, TACSTD2, TAX1BP3, TENT5A, TFRC,
TJP2, TMEM45A, TMEM59, TMPRSS4, TMSB10, TMSB4X, TNFSF10, TOB1, TPT1, TRIB1, TSPAN1, TUBB6, TXNIP, UBB, UBC, UCP2, VTI1B, WARS1, WFDC2, XBP1, ZNHIT6

Gene set: HYPOCHLOROUS ACID 24341 human GSE11630 sample 3201
Study: GSE11630
